Organism: Homo sapiens
Source: Enrichr library L1000 Kinase and GPCR Perturbations
Set type: genes differentially expressed after knockdown, knockout, mutation or overexpression of the named gene
Resource: https://clue.io/

Up-regulated or higher (300):
OR2H2, RHEB, YLPM1, BEST1, TNKS, PHF14, OCLM, TRIM17, URB1, GPX5, XPC, WNT10B, PAK1, ZNF646, GJA9, KCNG1, ERICH1, CEP104, REXO4, CYLD, PHF21A, SSTR2, RPS10, MYO7A, MARS1,
MAP1A, RTCA, CNNM2, PPBPP2, RPS27, ZNF235, FSTL4, MKRN7P, MKRN3, PYY, SMOX, PDIA2, TMEM50A, MROH7, DNTTIP2, RPSA, ZNF3, PHYHIP, AGFG2, KCNAB3, KALRN, EMC2, TRMT44, CAPN11, TRPC3,
MRPL2, RYR2, CDKN2B, TBX4, REPS1, ZNF350, EZH1, ZNF609, SNW1, ZNF343, NR2E1, EEF1G, C13ORF41, B3GNT3, ATXN3, NOS1AP, USP6, RASSF9, BSN, ATRNL1, UNC93A, RPS18, TPT1, DOC2A, MIER2,
GPR22, GOLGA8G, CNKSR2, TTC4, TRAF6, CRYBB3, ATF7, RPL7A, FABP2, DCAF8, SP4, MPPED1, ALG13, PKNOX2, SCN2B, CMAS, ZXDB, ZNF225, ADGRV1, TMEM74B, ABCC5, ZBTB7A, MAP2K5, KLF17P1, AAK1,
FEZF2, COPG2IT1, GRM5, OR1E1, ATG4A, PAPOLG, EPS15, CABP1, B3GALT1, WASHC5, RSF1, ACKR2, REST, RAPGEF3, STAMBPL1, CT62, KIF17, PSD, HECTD4, MSI1, STXBP5L, SIN3B, PRKG2, IQCH, NOS1,
ZNF324B, FETUB, DLGAP1, CEACAM3, SPATA6L, FRMPD4, PIN4, SMIM14, IGF2R, OR3A2, SNPH, ZSCAN2, OR7C2, AFF3, RPL9, TMEM238L, FNDC8, TEX11, MYF5, MEAK7, GRM1, BFSP1, SAA3P, GNAT1, ARHGEF15,
MARK3, HIF3A, MAPK8IP2, CACNB2, LINC01963, LOC100131825, TTLL5, SIRT4, TECPR2, CDH20, RPL41, ZNF778, MIR600HG, SMIM7, RAD21L1, GABRA2, SSUH2, UNC13A, ULBP1, MYH7B, TACR1, KCNV1, GRIA1, MCF2, PPP2CB,
MTRF1L, RPAP2, CCDC92, ZNF460, AOC2, MS4A5, RAPGEFL1, RPS4X, CDK7, PCDH1, TEX15, RPL37, CAMK2A, FYN, GABRB1, BMP3, SLC12A5, SYN2, CPLX2, IKZF1, ASIC3, RPL3, RPS12, NMT1, PRAF2,
KCNA2, UNC5C, MINK1, TRPA1, KRT36, LZTS1, EXOC6B, AKAP8L, NPHP1, RPL13A, NR5A1, PHF3, ACADSB, TMC7, ARL4D, LRRC1, NXPH4, MON1B, TBC1D29P, SLC8A2, SEMA3D, THPO, ARHGAP44, SLCO1A2, PCDH11X,
NCOR2, MIP, PITX3, IKZF2, INPP1, OR1A2, SCN10A, HABP4, FGF21, HTR1E, GNAI1, AKIRIN2-AS1, PRKN, PEX5L, PARD6B, RABGGTB, CEP41, TRPC5, TAS2R14, DLG4, SEMA4G, FGFR2, GCNT4, CDH9, OTUD3,
PPP4R4, PSMC1, RNF220, LOC100093698, GTF2B, COL19A1, PHF24, ZNF222, RAB40A, CCDC57, CELF3, RAVER2, RPS13, SDHB, POLR3D, MAGEB3, RPS3, NXF2, MT1G, CLBA1, GIPR, SMIM8, KRT85, KEAP1, BOK,
APBB2, GPR135, GPR162, CCDC70, OR2F1, PDE6A, CUL3, PIWIL1, C5AR2, MROH9, MPL, HSD17B10, CYP2U1, SLC35A1, TCTN1, UBE2K, BRSK2, RPL27, CHD5, SP3P, AHCYL2, ZBP1, POU6F1, CALCR, NEURL1

Down-regulated or lower (300):
ABCC6, ABO, ACIN1, ACTB, ADAMTS20, ADCK2, AGGF1, AMELY, ANAPC13, ANGPT4, ANXA2, AP4M1, ARHGAP1, ARHGEF16, ARMC7, ARSD, ASCL2, ASIC4, ASIP, ATP5F1D, BCL7C, BFSP2, BIRC5, BPNT1, BRCA1,
BRF1, BTF3, BTG4, BUB1, C1orf35, CACNG4, CASR, CCAR2, CCNB1, CD28, CDC45, CDKL5, CEND1, CENPI, CENPM, CENPO, CFAP70, CFL1, CHAF1A, CHAF1B, CHEK1, CHRNA4, CHRNB3, CIRBP, CLCN2,
CLN3, CNDP2, CNNM3, COA1, COG4, COMT, CPNE3, CRACDL, CRHR2, CRYGA, CSF2, CXCR3, CYP20A1, DCAF17, DCAKD, DDX51, DELEC1, DGCR2, DGKQ, DHFR, DHX34, DMC1, DPYSL4, DRD3, DRG2,
DUT, E2F1, ECH1, EED, EPHA1, ESS2, EXO1, EXOG, F2RL3, FAABTP, FAM215A, FAM66D, FAM76A, FANCA, FANCG, FBXO4, FGF16, FGF22, FGF6, FH, FLJ21369, FNTB, FOXD2, FZR1, GALR2,
GLRA1, GMNN, GNRHR, GOLGA2P5, GP5, GPR31, GRK2, GRK6, GRTP1, GTPBP10, GTPBP3, GTSE1, H4C13, HACL2, HAP1, HCRT, HECW1, HEMK1, HFE, HGH1, HNF1A, HOXD12, HROB, HTR1A, HUS1,
ICMT, IFNA5, IGHG1, IL1RAPL2, IL21R, IMPG2, INPP5K, JMJD6, JMJD7, JPT2, KIF22, KIF24, KIF25, KLF8, KLHL22, KMT2D, KRTAP5-8, LBX1, LIG1, LIMD1, LINC00472, LINC00574, LINS1, LOC100129648, LOC100287387,
MAP3K10, MASP1, MED18, MEFV, MIA2, MMP27, MNMIP1, MPDU1, MRPL12, MTHFR, MTMR12, MVK, MXD3, MYO7B, NCAPH2, NCKIPSD, NDUFS8, NECTIN1, NEUROG1, NF2, NFATC2IP, NMUR1, NOC4L, NOP14-AS1, NPAP1,
NSD1, NSDHL, OPA3, OPN1SW, OPRL1, OR2J2, OR7C1, OSM, PADI4, PAK6, PAPOLB, PATZ1, PAX2, PAX3, PCDHA2, PCDHB1, PCDHGA3, PDPR, PEX16, PGP, PGRMC1, PKMYT1, PLCB2, PLEKHG6, PLK4,
PML, POLD1, POP4, POU4F3, PPARA, PPIAL4A, PPIL2, PPP1R37, PPP2R5D, PPP5C, PRDM9, PRKAR2A, PRPF31, PRRG2, PSKH1, PSMC3IP, PSPN, PTGDR, PTTG2, QPCTL, RAD51, RBBP9, RBFA, RECK, RECQL5,
RGCC, RHO, RPIA, RPL19, RPL32, RPS2, RREB1, RRP1B, RTEL1, S100A5, S100A6, S1PR2, SCAND2P, SCCPDH, SDC1, SEMA4F, SFI1, SGCB, SHH, SHMT1, SHPK, SLC16A8, SLC19A1, SLC1A7, SLC25A30,
SLC30A5, SLC5A2, SLC66A3, SNTB2, SOX1, SPACA1, SPAM1, SPN, SRRT, SSTR5, ST8SIA2, SUZ12, TAF7L, TBL1Y, TEDC2, TEP1, THAP7, TIMELESS, TLK2, TLX3, TM9SF1, TMEM63A, TOP3B, TRAIP, TRAPPC9,
TRIM25, TRMT2A, TRPM1, TRPM3, TSSK2, TTC13, TTC31, TTTY2, TUBGCP2, TULP2, TXNRD2, USH2A, USP53, VAX2, WNT1, WRAP53, XYLB, YY2, ZCCHC4, ZMPSTE24, ZNF287, ZNF335, ZNF528, ZNF749, ZW10

Set: CLK3 knockdown 96h HT29
